Organism: Homo sapiens
Source: Enrichr library LINCS L1000 Chem Pert
Set type: genes differentially expressed after treatment with a drug or compound
Resource: https://clue.io/

Up-regulated or higher (77):
- ZMAT3 (zinc finger matrin-type 3)
- ACTG2 (actin gamma 2, smooth muscle)
- ZSCAN18 (zinc finger and SCAN domain containing 18)
- CD47 (CD47 molecule)
- PLSCR3 (phospholipid scramblase 3)
- PIK3IP1 (phosphoinositide-3-kinase interacting protein 1)
- DYRK3 (dual specificity tyrosine phosphorylation regulated kinase 3)
- ZNF274 (zinc finger protein 274)
- EVI2A (ecotropic viral integration site 2A)
- FAS (Fas cell surface death receptor)
- MANSC1 (MANSC domain containing 1)
- ANGPTL2 (angiopoietin like 2)
- CXCL10 (C-X-C motif chemokine ligand 10)
- P4HTM (prolyl 4-hydroxylase, transmembrane)
- DNAJC12 (DnaJ heat shock protein family (Hsp40) member C12)
- H2AC6 (H2A clustered histone 6)
- GDF15 (growth differentiation factor 15)
- UGT2B17 (UDP glucuronosyltransferase family 2 member B17)
- PTGS1 (prostaglandin-endoperoxide synthase 1)
- SPINK1 (serine peptidase inhibitor Kazal type 1)
- NCF2 (neutrophil cytosolic factor 2)
- RHOV (ras homolog family member V)
- DDB2 (damage specific DNA binding protein 2)
- TMEM176B (transmembrane protein 176B)
- MXRA5 (matrix remodeling associated 5)
- UGT2B15 (UDP glucuronosyltransferase family 2 member B15)
- EVI2B (ecotropic viral integration site 2B)
- ARID5B (AT-rich interaction domain 5B)
- FRZB (frizzled related protein)
- CFB (complement factor B)
- SESN1 (sestrin 1)
- ATF3 (activating transcription factor 3)
- HACD1 (3-hydroxyacyl-CoA dehydratase 1)
- SORD (sorbitol dehydrogenase)
- CCND2 (cyclin D2)
- IFIT1 (interferon induced protein with tetratricopeptide repeats 1)
- DDAH1 (dimethylarginine dimethylaminohydrolase 1)
- PDCD4 (programmed cell death 4)
- TP53TG1 (TP53 target 1)
- TMT1A (thiol methyltransferase 1A)
- CDKN1A (cyclin dependent kinase inhibitor 1A)
- PLAU (plasminogen activator, urokinase)
- HBB (hemoglobin subunit beta)
- GREM1 (gremlin 1, DAN family BMP antagonist)
- IL6 (interleukin 6)
- TRIM22 (tripartite motif containing 22)
- BAX (BCL2 associated X, apoptosis regulator)
- IFI6 (interferon alpha inducible protein 6)
- CCR7 (C-C motif chemokine receptor 7)
- SST (somatostatin)
- RAMP1 (receptor activity modifying protein 1)
- DGKA (diacylglycerol kinase alpha)
- CCNA1 (cyclin A1)
- KRT17 (keratin 17)
- ACTA2 (actin alpha 2, smooth muscle)
- TM9SF3 (transmembrane 9 superfamily member 3)
- OLFML2A (olfactomedin like 2A)
- MYOF (myoferlin)
- STAT1 (signal transducer and activator of transcription 1)
- SQOR (sulfide quinone oxidoreductase)
- BEX3 (brain expressed X-linked 3)
- MAP7 (microtubule associated protein 7)
- ISG15 (ISG15 ubiquitin like modifier)
- H2BC12L (H2B clustered histone 12 like)
- H2BC5 (H2B clustered histone 5)
- BTG2 (BTG anti-proliferation factor 2)
- RPS27L (ribosomal protein S27 like)
- LCN2 (lipocalin 2)
- ZDHHC11 (zDHHC palmitoyltransferase 11)
- CPE (carboxypeptidase E)
- CASP1 (caspase 1)
- ORAI3 (ORAI calcium release-activated calcium modulator 3)
- H2BC12 (H2B clustered histone 12)
- CD24 (CD24 molecule)
- SRGN (serglycin)
- CAV1 (caveolin 1)
- AKR1C3 (aldo-keto reductase family 1 member C3)

Down-regulated or lower (44):
ADM, AUTS2, B4GALT5, C7, CA12, CEACAM6, CLPX, COL6A2, EZR, FKBP11, FOXD1, GMPS, GZMB, HEATR1, HILPDA, HLA-DQA1, IGHD, IGHM, JMJD6, KRT5, LHFPL2, LTF, MS4A1, MS4A3, MXRA7,
PFKFB3, PHLDA1, PIK3R4, PLIN2, PLOD2, RARRES1, S100A7, SERPINB2, SFRP1, SLC3A1, SPIB, SPRR3, SYNCRIP, TBC1D4, TCF3, TCL1A, TIMP3, TNIK, TRIB2

Gene list: LJP007 A375 24H-KW-2449-3.33
